LJP005 A549 24H-GDC-0980-1.11
Homo sapiens, Enrichr library LINCS L1000 Chem Pert

Set type: genes differentially expressed after treatment with a drug or compound
Resource: https://clue.io/

Up-regulated or higher (135):
ALCAM, RPL28, SMAD3, FAXDC2, EIF3E, RPL38, MAFF, TIPARP, ETHE1, PGLS, MTMR11, GPR137B, NOP53, IRS2, ABCA1, YPEL5, OPTN, P4HTM, PRKCH, FOSB, VDAC1, NRP1, SORBS2, AHNAK, RPL31,
GPX4, LINC00342, ZNF277, SPTBN1, RELB, AZGP1, WDR45, CAMLG, TRIM8, CUTA, MINDY1, APOD, HEBP1, CAMK2N1, SAMD4A, CREBL2, LGALS8, DALRD3, ABLIM1, EFEMP2, LDOC1, LXN, TFPI, NBR1, SLK,
DHRS3, SERPINB6, LETMD1, CCNG1, WNT5A, CD55, OLFML2A, SFXN3, NBEA, EIF4B, MAP2K5, CD93, FCGBP, LOXL2, IGFBP7, TSPAN4, AKT3, NT5E, HSD17B11, PIK3IP1, VWF, CAVIN2, TPP1, H2AC25, TRAPPC6A,
DKK3, CITED2, DDX60, MET, TXNIP, ABCC3, SLC67A1, IRS1, RSRP1, IFITM1, HBP1, H2AC6, ATP9A, HOOK2, MYOF, ASAP2, BTF3, EPHA4, PLSCR3, GALC, EFEMP1, TRIB2, CCNG2, AMIGO2, SLC25A6,
DOCK9, ABCG1, EGFR, TCF7L2, EMP1, MPDZ, IGBP1, RGS10, IMPDH2, RPL36, CLDN5, LTBP3, TRPM4, PNRC1, ALDH1A3, RASSF2, FLRT2, GDI2, GOLGA8A, GSN, GOLGA8H, KDM5B, TLE2, GOLGA8B, EFNA1,
MAOA, SH3BP4, SAT1, QPCT, HLA-E, SNHG32, DUSP4, PXDN, IFI6, POLR1D

Down-regulated or lower (184):
AK1, AK4, AMD1, ANP32E, AOC1, APOBEC3B, ARPC5L, ASF1B, ASNS, ASPM, ATAD2, AURKA, AURKB, BIRC5, BLM, BRCA1, BUB1, CA2, CCNA2, CCNF, CDC20, CDC25A, CDC45, CDC6, CDC7,
CDCA3, CDCA8, CDK1, CDK2, CDKN3, CENPA, CENPE, CENPF, CENPN, CENPU, CEP55, CIT, CKS1B, CKS2, CNN3, CSRP2, CSTA, CXCL14, DBF4, DDX39A, DEPDC1, DHCR24, DHFR, DLEU1, DLGAP5,
DNA2, DSCC1, DTL, E2F8, EBP, EIF4EBP1, ELANE, ESPL1, EXO1, EZH2, FABP5, FANCI, FEN1, FKBP14, FOLR1, FOXM1, GAL, GARS1, GINS1, GINS2, GINS4, GPM6B, GTSE1, H2AX, H4C3,
HAT1, HJURP, HMMR, IGL, ITGAE, KIF14, KIF15, KIF18B, KIF20A, KIF23, KIF4A, KPNA2, KRT5, LAPTM4B, LCN2, LMNB1, LMNB2, LRRC59, LTF, LUM, MAD2L1, MAL, MARS1, MCM10, MCM2,
MCM3, MCM4, MCM5, MCM6, MELK, MIS18A, MKI67, MYBL1, MYBL2, NCAPG, NCAPG2, NCAPH, NDC1, NDC80, NEIL3, NEK2, NEMP1, NUP107, NUSAP1, OIP5, ORC6, PBK, PCLAF, PHGDH, PKM,
PLK1, PLK4, POLA2, POLE3, POLR3K, PPP1R3C, PRAME, PRC1, PRPF4, PSAT1, PSMD12, PYCR1, RACGAP1, RAD51, RAD51AP1, RAD51C, RAD54B, RFC2, RFC3, RFC4, RFC5, RFWD3, RPA3, RRM2, S100A2,
S100A7, S100A8, S100A9, SHCBP1, SKA1, SKP2, SLC15A2, SLPI, SMC2, SMC4, SNRNP25, SNRPA1, SPAG5, SPC25, STIL, STRA13, SUV39H1, TACC3, TIMELESS, TIPIN, TK1, TMPO, TNC, TPX2, TRIP13,
TTK, TUBG1, UBE2C, UCHL5, USP1, VRK1, VTCN1, YKT6, ZWINT
